Organism: Homo sapiens
Source: Harmonizome dataset LINCS L1000 CMAP Signatures of Differentially Expressed Genes for Small Molecules
Set type: small molecule perturbation
Association: gene-small molecule associations by differential expression of gene following small molecule perturbation
Measurement: gene expression by L1000 assay

Increased expression (68):
- 1060P11.3
- AEBP1 (AE binding protein 1)
- ALOX5 (arachidonate 5-lipoxygenase)
- ALOX5AP (arachidonate 5-lipoxygenase activating protein)
- ANOS1 (anosmin 1)
- AP3S1 (adaptor related protein complex 3 subunit sigma 1)
- ATP10B (ATPase phospholipid transporting 10B (putative))
- ATP7A (ATPase copper transporting alpha)
- BBOF1 (basal body orientation factor 1)
- BLNK (B cell linker)
- CALD1 (caldesmon 1)
- CD24 (CD24 molecule)
- CD36 (CD36 molecule (CD36 blood group))
- CDH1 (cadherin 1)
- CETN2 (centrin 2)
- CLEC5A (C-type lectin domain containing 5A)
- CLIC5 (CLIC family member 5)
- COL11A1 (collagen type XI alpha 1 chain)
- COL1A1 (collagen type I alpha 1 chain)
- COL1A2 (collagen type I alpha 2 chain)
- COL3A1 (collagen type III alpha 1 chain)
- COL5A1 (collagen type V alpha 1 chain)
- CYBRD1 (cytochrome b reductase 1)
- CYTIP (cytohesin 1 interacting protein)
- DCN (decorin)
- DOK5 (docking protein 5)
- DSE (dermatan sulfate epimerase)
- EFEMP1 (EGF-like fibulin extracellular matrix protein 1)
- EGFL6 (EGF like domain multiple 6)
- EIF5A (eukaryotic translation initiation factor 5A)
- FBN1 (fibrillin 1)
- FN1 (fibronectin 1)
- GAS6 (growth arrest specific 6)
- GLT8D2 (glycosyltransferase 8 domain containing 2)
- GSTA1 (glutathione S-transferase alpha 1)
- H1-2 (H1.2 linker histone, cluster member)
- HGF (hepatocyte growth factor)
- IDO1 (indoleamine 2,3-dioxygenase 1)
- IFT57 (intraflagellar transport 57)
- IGFBP2 (insulin like growth factor binding protein 2)
- INA (internexin neuronal intermediate filament protein alpha)
- KCNJ2 (potassium inwardly rectifying channel subfamily J member 2)
- KRT20 (keratin 20)
- LDOC1 (LDOC1 regulator of NFKB signaling)
- LGALS4 (galectin 4)
- LRRC17 (leucine rich repeat containing 17)
- LXN (latexin)
- MDFIC (MyoD family inhibitor domain containing)
- MUC16 (mucin 16, cell surface associated)
- NTS (neurotensin)
- PAPSS2 (3'-phosphoadenosine 5'-phosphosulfate synthase 2)
- POSTN (periostin)
- PRKCI (protein kinase C iota)
- PSENEN (presenilin enhancer, gamma-secretase subunit)
- PYCARD (PYD and CARD domain containing)
- RNASE6 (ribonuclease A family member 6)
- RUBCNL (rubicon like autophagy enhancer)
- SCN3A (sodium voltage-gated channel alpha subunit 3)
- SCNN1A (sodium channel epithelial 1 subunit alpha)
- SELENBP1 (selenium binding protein 1)
- SERPINA1 (serpin family A member 1)
- SLC27A6 (solute carrier family 27 member 6)
- SULF1 (sulfatase 1)
- THY1 (Thy-1 cell surface antigen)
- TNNC1 (troponin C1, slow skeletal and cardiac type)
- VTCN1 (V-set domain containing T cell activation inhibitor 1)
- XAF1 (XIAP associated factor 1)
- ZSCAN18 (zinc finger and SCAN domain containing 18)

Decreased expression (170):
RRS1, SPRR1A, WDR82, ZBTB35, DAAM1, AQP3, COIL, RBMS1, KDM2A, TUFT1, ATF3, PDE4D, SACS, TFB2M, BAG5, CDC25A, CHSY1, IER3, CRK, PFKP, MAFB, DBF4, PLTP, KEAP1, DDX39A,
RANBP2, TGFBR3, CCNA2, TXLNA, ADAMTS1, YRDC, NOAZFP, TNPO1, GADD45B, SIK1, MED1, DUSP7, RNF139, BLCAP, GEM, TDP1, CHERP, KAT6B, RAE1, MAPK6, NKX3-1, EFHD2, ZNHIT6, SERPINB5, KIF14,
FOXO3, KANK1, CXCL8, PATZ1, ISG20L2, FASTKD5, DUSP5, EIF5, CEBPB, GDF15, RGS2, PROM1, NUP62, CCNF, DUSP6, PLK2, GPRC5A, UTP3, CENPA, HSPA1A, MCL1, PARP2, TFAP2C, TOP1, AMD1,
GEMIN4, S100A11, TIPARP, WIPF2, VPS37B, BRPF1, PDHX, CTPS1, RBM15, CDKN1B, PI3, IER2, DUSP4, NOP16, MAPK1IP1L, TBP, ARID4B, HEXIM1, SYNJ2, CBR3, BTG1, SLC30A1, SOX4, TOB1, SLC20A1,
ZCCHC2, S100P, FOXJ3, CDR2, BRD2, RPP14, NXT1, FOSL1, CDCA4, DCP1A, TLE1, DNAJB1, IER5, HOXA11, NGDN, PIK3R1, RRP1B, KRT6B, ARHGEF3, PITPNC1, TM4SF1, SUV39H1, MYC, AURKA, SAR1A,
HMGCS1, DEFB1, SPRR3, PHLDA1, NRIP1, PRF1, EIF4B, JUNB, RIOX1, SERPINB2, DLC1, CHIC2, TRIM32, DDX21, SNRPE, BAG3, GNL3, SPRY2, MKNK2, ACBD3, ADM, CXCL1, KHDC4, SLC25A44, FABP5,
CDK7, WDR43, SPATA2, QKI, TRAF4, RNMT, MAFF, GATA2, IMP3, NET1, JUND, CDC25B, SNRK, ADO, RHOB, LDLR, TBX3, RIN2, NFKBIA, ELL2

Gene list: BRD-K87909389_HY-10005_PC3_6.0_h_10.0_um
